Gene set: Homosalate
Species: Homo sapiens
Database: Enrichr library LINCS L1000 Chem Pert Consensus Sigs
Set type: genes differentially expressed after treatment with a drug or compound
Resource: https://maayanlab.cloud/sigcom-lincs/#/Download

Up-regulated or higher (247):
SNAI2, PGAM1, SELENOP, G3BP1, MITF, CIAPIN1, MAF, UMOD, CTSV, PRNP, CDC42, LTBP3, STK17A, ENPP2, ATP1A1, PRKCQ, LAMC2, ETNK1, EML3, CCL20, GTPBP8, SLC12A1, ZFP36L2, AOC1, LAPTM4B,
MYRF, GPR171, TNFRSF25, CXCL13, MIA, SCNN1A, LGALS3BP, PLLP, ZEB2, CRYL1, ITGA6, FABP1, CDH16, KRT16, C1QBP, SKI, STXBP6, MCOLN1, NIT2, HOXB6, EMILIN1, SRPX, FGFR3, SNX1, FKBP10,
COL5A2, SLIT2, TYRO3, LAMB1, DPP3, B4GAT1, RIOX2, AKAP7, ETV1, TIMM17B, RBM4, CDC42EP3, HPGD, PDE1A, DNAJB2, TGFBR3, TOPORS, IPO13, TOB1, PRRG1, IL1RAP, EGR3, STUB1, SCAF4, ID2,
SCPEP1, ITK, AMOTL2, HAL, C7, CDH1, PLAU, PDXK, ATRN, SERPINE2, ERBB3, ITGB4, OLFM4, MCAM, TJP2, PVALB, NDRG1, HIP1R, SPINT2, THSD7A, CLIC3, SERPINB5, ZNF185, OBSL1, ATP1B3,
DEFB1, CCL19, AREG, SPOP, GPNMB, SMAD7, FASTKD5, LDB2, TGM2, IGSF3, GPX7, TMEM230, SIK1, PTH1R, FXYD3, PIR, DGKA, SFRP1, NACC2, SYNGR3, KRT14, SLC3A1, RAB38, PDLIM4, KRT5,
RBMS1, LMO4, PFKFB3, CDK5R1, MSX1, ATM, PHACTR2, CTSC, CLEC11A, PCCB, ACTN4, GPC3, FDXR, ACOT7, KLHL21, ALDOB, FAM162A, ARID1A, ASAP1, LRP5, SLC23A2, CLNS1A, DUSP7, MRPL19, PTGDS,
CCNL2, PNMA8A, COL9A3, HOXA11, CLDN1, TUBB6, GZMK, DUSP9, LGALS2, CALB1, EGLN1, KCTD12, TYRP1, CHRDL1, MAGED1, IGFBP2, LGALS3, RSAD1, CYP1B1, TSEN2, STAT4, C2CD2, CCND2, P2RY14, BCHE,
ZBTB1, PURA, ANXA3, IPCEF1, PAK1, EPHX1, CTSH, TFRC, NR2F2, KRT81, MICALL1, CPQ, C5, CCL21, COL21A1, HOXA5, GRB14, PPP1R16B, PSPC1, SPRR1B, CDKN1C, GBP1, LSM7, BCAM, UBE2E3,
CTDSPL, PRAME, ROBO1, GSTP1, LEPROT, TIMP3, GALNT3, ADO, TNC, MT1H, ID1, CHD3, FAM168A, CXCL12, HSD11B2, CST3, PTGER3, MATN2, CLCA2, GZMB, MKNK1, DSG3, GNAS, PLCL1, EXOSC4,
OPN3, HMG20B, CAVIN2, TACSTD2, DSP, CCR7, KRT6A, FSTL3, TGFBR2, CCNE2, TNS3, ASPH, NRP1, RAD23B, POGLUT1, MS4A3, VSNL1, MECOM, ALDH9A1, RNH1, TIMM9, BCL3

Down-regulated or lower (244):
ABCG2, ABHD11, ACTA1, ACTC1, ACTG2, ACTN2, ADA2, ADCY2, ADCY9, AKAP12, AKR1B1, ALCAM, ALDH1A1, ALOX15B, ANG, ANKMY2, ANOS1, ANXA1, AP3S1, APOC1, ARHGAP29, ASNS, ASS1, ATF3, ATP1A2,
ATP2A3, ATP6V1D, AXL, AZGP1, BCAP31, BHLHE41, C3, CASP10, CASP2, CCDC86, CCNB1IP1, CCNC, CD44, CEACAM5, CFB, CGA, CHAC1, CHI3L1, CHST15, CLU, COL1A2, CP, CPE, CRAT, CRISP3,
CRYM, CSRP2, CST1, CST4, CTSS, CX3CR1, CYB5R2, CYBA, CYP51A1, DAP, DCLK1, DDIT3, DDIT4, DHRS2, DLK1, DNAJC12, DOCK4, DOK5, DPP4, DPYSL3, DUSP1, EIF5A, ELOVL5, ENOPH1, ENPP1,
ERAP1, EZR, FABP7, FAR2, FCGBP, FCGR2B, FHL1, FLNC, FOXF2, FOXN3, FSD1, GAL, GALNT6, GINS2, GLUL, GNG4, GPRC5B, GRB10, GSTZ1, GUSB, HAUS2, HBB, HBP1, HERC5, HERPUD1,
HEY1, HMGCS1, HMOX1, HNRNPH1, HPRT1, HSD17B6, HSPA6, HSPA8, HYOU1, IFI6, IFIT1, IFITM3, IFRD1, INA, INHBA, INSR, IRAK1, ISG15, KCNK12, KLHL41, LAMP5, LAT2, LCN2, LMO3, LPIN1,
LPL, LRRC17, LYN, LYZ, MAOB, MAP3K5, MAP7, MB, MCM7, MICAL2, MLF1, MLPH, MMP3, MN1, MORC4, MORF4L2, MSMO1, MYBPC1, MYL6B, NAMPT, NKX3-1, NNMT, NT5C2, NUCB2, NVL,
OAS1, PAPSS2, PARP12, PARP2, PAX6, PCSK1, PDE4DIP, PDGFRL, PDIA4, PDLIM3, PIP, PKIA, PLIN2, PLN, PLPP3, PNMA2, POLR2I, PON3, PPP1R3C, PROM1, PRPS1, PTN, PYCR1, RAB8A, RBPMS,
RGS17, RGS4, RGS5, RHOB, RHOBTB3, RNASE6, RSAD2, RUNX1, SARAF, SC5D, SCD, SCG2, SCG5, SCN3A, SCUBE2, SEL1L3, SERPINA3, SIPA1L1, SLC16A6, SLC17A5, SLC1A3, SLC22A4, SLC38A1, SLC39A8, SLC7A11,
SLN, SOD2, SORBS1, SORL1, SOX9, SPARCL1, SPOCK1, SQSTM1, SRD5A1, STC1, SYNC, SYT1, TBL2, TENM1, TF, TFR2, TGFA, TLR4, TMC5, TMEM158, TMOD1, TMSB15A, TNFAIP6, TPD52, TREM2,
TRIM36, TTC39A, TUBB2A, UBB, UBE2B, UGP2, VNN1, VPS28, VSIG4, VWF, WDTC1, XBP1, YME1L1, ZEB1, ZNF160, ZNF665, ZNF721, ZNF91, ZSCAN18
